Organism: Homo sapiens
Source: Enrichr library L1000 Kinase and GPCR Perturbations
Set type: genes differentially expressed after knockdown, knockout, mutation or overexpression of the named gene
Resource: https://clue.io/

Up-regulated or higher (300):
POLR2C, IFNA16, PTH1R, ADAMTS20, OR2B6, TLR4, EPCIP, IL12RB1, AGBL3, DNASE2B, LRIT1, DOCK5, CHMP1B, PGP, MBP, PIP5K1A, SLC25A3, SPDL1, KIAA0485, PRKACG, MED24, SREBF2, PDK4, MICALL1, COL4A4,
SF3B5, FOXP3, FLJ11292, USP32, NLGN1, TAS2R7, CFAP68, SLC39A9, FAM106A, HABP4, ZNF234, DVL2, OR7A17, SLC35F6, CST5, CACNA2D3, FAM182B, TCEAL1, TCL6, RAB9BP1, GABARAPL3, TACR2, DDX23, SLC24A1, SYT17,
RPLP1, RPL21, SMIM2, MCF2L2, NIPA2, GNRHR, FBXW12, SCN11A, RABGAP1, GH2, RPL23A, CTAGE1, PLSCR2, ZNF81, TBCD, TTLL5, HRH4, NPY2R, PCDH8, SFRP5, ADGRV1, GTF3A, SH2D4A, HOXB13, ZNF355P,
FLJ21369, RPS8, RARS2, NOTCH2NLA, CPLANE1, ZSCAN12, MON2, GPR37L1, CCDC85B, ZNF749, ZNF460, GLRA3, HTR1F, RPS2P45, SPO11, MAGEB3, RNF40, KIAA0753, CD19, ATG7, APTX, GULP1, ABCB9, BAG6, LGALSL,
LYRM9, ACOX2, ANGEL1, SPACA1, GMNN, RRP9, NF2, SLC18A1, SNAPC5, IFNB1, RHCG, VHL, PISD, MKRN2, EXOSC9, PCDHGB6, DDX54, CYP20A1, CLCN5, ADAM5, METTL2B, TAAR5, FAM135A, SPAM1, LPL,
ATP5IF1, LINC00339, RPL6, XPO6, CRAT, RPSA, LOC400084, TPT1, PLA2G3, GPR85, OCM2, OGG1, DDX52, TSC22D1, PCDHB17P, CDKN2A-AS1, ITCH, SIM2, NPR3, OR2H1, MAP2K5, VKORC1, NUDT7, ZNF764, TBX4,
PIWIL1, RASSF1, RPS27, DVL3, ATP6V0B, LOC100130331, RPS16, SMYD5, LUZP1, RPS23, PLBD1, NSA2, FZD7, ADRB3, LPCAT1, SLC25A1, LOC51145, RANGAP1, ZNF226, ST13, CT62, CD44, SMPD2, ACTB, RGS9,
OR2W1, RDH8, TNP2, RO60, GGA1, ATOX1, HPS4, CDCA4, EIF4E2, OR3A2, XPA, TUBG2, OXR1, RPL18, TFB1M, ABCF1, PDCD1LG2, SLC25A5, STK38, BABAM2, OGA, CTNS, NAT9, ST8SIA3, CMKLR2,
VENTXP1, C2CD2L, LMAN2, PRMT3, PSMD9, NR1D2, BPY2, NOL12, DOCK9, POU1F1, TASOR, TUBA1B, FAM3A, PPP4R3B, RPS20, LY6G6E, UBE2D1, LTB4R, AKAP7, FADS1, RPL39, MGC4859, NUDT13, COMMD8, ZC3H7B,
RPL34, PPEF2, SPTLC3, BTRC, NAPG, STEAP1, GRK6, TLR6, PDE6C, PEX7, C11ORF48, SPATA31F2P, RPS4X, PRKN, ABHD5, KCNK13, TMEM267, MTMR7, PAX9, RAD21L1, PDGFA, MFSD11, LOC100505960, RPS13, RPL32,
ZNF613, RBM19, SNX1, FAAH, TROAP, KISS1, FBXO4, KIF24, ACTA2, IFNA4, MGC2752, LAS1L, DCAF17, PRKAA2, USP25, HSPA14, KIAA0087, CFL1, APOL2, APOOL, TBX1, GAPDH, LOC441204, SNAP91, KLHL22,
ROS1, CHD3, ZFHX2, RNASEH1, ARMH3, USP6, TRPC5, KHK, OR10H2, TBR1, TMEM209, ZKSCAN5, BTK, RPS12, KCND1, MST1, HSD17B10, IFNA5, SNX17, GP6, MAD1L1, KDM4D, OPRM1, INF2, HOXB3

Down-regulated or lower (300):
ABCC9, ABCG4, ACOX1, ACTL7A, ADAM9, ADAMTS2, ADAP2, ADGB, ADGRE3, ADGRL1, ADM2, AFF2, AGER, AGK, AGPAT4, AGRN, AHDC1, ALX3, AMELY, AMOT, AMT, ANKRD34C, ANXA2, ARHGAP35, ARSF,
ASF1B, ASS1, ATP10B, AVL9, B3GALT1, BEND5, BTN2A3P, BTNL3, BUB1, C5AR2, CACNG1, CALCR, CAMK2G, CBARP, CC2D1A, CCAR2, CCDC177, CCDC40, CCKAR, CCNB1, CDH15, CDK13, CDT1, CDX4, CFAP46,
CFAP74, CHAT, CLXN, CRKL, CSF3, CUZD1, CXCR1, CYSLTR1, DDX28, DES, DHFR, DHPS, DHX34, DNAH6, DNAJC16, DNASE1L2, DOK2, DOK3, DOP1A, DSCAM, DUSP26, EIF4G2, ELP4, ENTREP2, EPHX2,
EYA3, FABP6, FCHO1, FCMR, FGF16, FNTB, FOXC2, FOXM1, GABRB1, GALNT8, GAS8-AS1, GJA9, GLS2, GLYR1, GMEB1, GMEB2, GNA15, GNAT2, GPATCH1, GPR161, GPR27, GPR32, GPR50, GRIK5, GSN-AS1,
GSTCD, GSTT4, GUCY1B2, GUCY2F, HCN4, HEATR6, HOXC8, HS6ST1, HSF1, IDH1, IGHG1, IL13, IL36G, IL5RA, INHBA, INSL5, IRF5, ITGA5, KBTBD2, KCNB2, KCNJ9, KCNK7, KEL, KIAA1654, KIF25,
KLHL11, KLKB1, KPNA1, KRT35, KRTAP1-1, KSR1, LEF1, LENEP, LGALS13, LHX6, LILRB5, LILRP2, LINC01565, LINS1, LMTK2, LOC100130741, LOC100508797, LOC157562, LOC646934, LRRC14, LSM5, MAP2K4, MAP7D1, MASP1, MCHR1,
MCM5, MCUB, MEA1, MED13, METTL3, MILR1, MTNR1A, MYCL, MYH14, MYL3, MYO7B, NAIP, NCAPH2, NCS1, NDNF, NDUFB2, NFKBIL1, NGDN, NMU, NOL9, NSD3, NTAN1, NTN3, NUP153, NUP93,
OMD, OSBPL10, P2RX6, P2RY13, PAAF1, PCDHB6, PCDHGA1, PCDHGA11, PDE3A, PDE7B, PDGFD, PDGFRB, PFDN1, PGPEP1, PHF20L1, PLA2G2E, PLA2G2F, PLAA, PLCB2, PLEKHM1, PLPPR3, PMCHL1, PNLIPRP1, PODNL1, POU2F3,
POU3F4, POU6F1, PRAMEF10, PRDM9, PRKACA, PRKAR1B, PRKCG, PRPH2, PRRC2C, PRSS53, PSD4, PSMA2, PSMD7, PTK2B, PTPRC, PTPRO, PXN, QTMAN, RAB40C, RAP2B, RCVRN, RERE, RET, RETN, RHO,
ROR2, RSAD2, S100A5, SAA3P, SBNO2, SCAND2P, SCNN1D, SDC3, SEC14L1, SEMA4A, SEMA5A, SH3BP1, SLC14A2, SLC15A3, SLC20A2, SLC34A1, SLC5A2, SLC67A1-AS, SMARCC1, SMPD3, SNCA, SNCB, SNRNP25, SNTB2, SNTG2,
SOX17, SOX3, SPEN, SPIN2A, STAU2, SYNDIG1, TAF6L, TARDBP, TBX2, TCEA2, TCF3, TCF7L2, TEDAR, TESK1, TFPT, THAP11, TIA1, TK1, TMC7, TMEM212, TMEM94, TMX4, TNFRSF4, TNPO2, TNR,
TPRA1, TRANK1, TRPC7, TSSK1B, TTC13, UBASH3A, UBE3B, ULBP1, USP21, VEGFC, VSX1, WDR7, WIZ, WNK1, WNT6, XPO4, YIPF6, YY2, ZEB1, ZFR2, ZNF154, ZNF236, ZNF324B, ZNF432, ZNF654

Gene list: NPY1R knockdown 96h HCC515
